# Prkag3 Mutation (R225Q) mouse GSE4067 sample 417

Organism: Mus musculus
Source: Enrichr library Gene Perturbations from GEO
Set type: genes differentially expressed after knockdown, knockout, mutation or overexpression of the named gene
Resource: http://www.ncbi.nlm.nih.gov/geo/

Up-regulated or higher (257):
Aco2 Acot13 Acsl6 Acta1 Actc1 Actn2 Actr1b Adh1 Adss1 Aebp1 Alas1 Aldh1a1 Aldoa Alpk2 Aqp1 Arfgap2 Arpc5l Asb11 Asb5 Atp5f1a Atp5f1b Atp5f1d Atp5mc1 Atp5mc3 Atp5me
Atp5mf Atp5mk Atp5pb Atp5pd Atp5pf Atp5po Atp6v0c BC094435 Btg2 Ca3 Cav1 Cbfb Cbr2 Ccn1 Ccndbp1 Cd24a Cdc42 Ces1d Chchd10 Chchd2 Cited2 Ckmt2 Coq10a Coq9 Coro6
Cox4i1 Cox5a Cox5b Cox6b1 Cox6c Cox7a1 Cox7a2 Cox8b Coxfa4 Cpe Cpt1b Cryab Cs Ctsd Cyc1 Dlat Dusp1 DUSP13 Egr1 Eif4ebp1 Eno3 Epdr1 Errfi1 Fbp2 Fbxo32
Fbxo6 Fdx1 Fh1 Fkbp3 Fkbp5 Fos Ftl2-ps Gapdh Cycs Gm10221 Gm12481 Gm13430 Gm16374 Gm2606 Gm3150 Gm4076 Gmpr Gng5 Gnpat Got1 Got2 Gpd2 Gpx1 Gpx3 Gstp1
Gys1 H19 H1f2 Hacd1 Hba-a2 Hbb-b1 Higd2a Hint1 Idh3b Ier2 Ifi30 Immt Bri3 Junb Jup Kdr Klf2 Lamp1 Ldha LOC100503721 Lpin1 Ly6c1 Map2k6 Mdh1 Mdh2
Mgst3 Mid1ip1 Mif Mknk2 Mlf1 Mospd1 Mpc2 Pfn2 Mpi Mrpl27 Mrpl42 Msrb1 Mt1 Psap Myh1 Myh4 Myl1 Myom1 Myot Naa20 Ndufa10 Ndufa11 Ndufa12 Ndufa13 Ndufa3
Ndufa6 Ndufa8 Ndufa9 Ndufab1 Ndufb11 Ndufb4 Ndufb5 Ndufb6 Ndufc1 Ndufc2 Ndufs1 Ndufs2 Ndufs3 Ndufs7 Ndufv1 Ndufv2 Ndufv3 Nipsnap2 Nos1 Nr4a1 Ogdh Oxct1 Paip2 Parp3 Pdha1
Pdhb Pdk2 Pfkm Pgam2 Pgk1 Phaf1 Phlda3 Phyh Pkm Pla2g7 Plaat3 Plin3 Polr2l Ppia Ppp1ca Psmc2 Psmd1 Psmd2 Psmd8 Ptp4a3 Rab7 Rasd2 Retreg1 Rgcc Rgs5
Rhob Rhoq Rhot2 Rhou Rilpl1 Zfp36 Rpia Rsu1 Samd4 Samm50 Sar1b Scn1b Sdha Sdhb Sh3bgr Slc16a3 Slc25a11 Slc25a3 Slc25a4 Slc40a1 Slc6a8 Smr2 Snta1 Sord Sqstm1
Stard7 Suclg1 Sult1a1 Tacc2 Tecr Thap4 Timm23 Tma7 Tmem126a Tmem140 Tmem37 Tmsb4x Tnni2 Tnnt3 Tpi1 Tpt1 Twf2 Txnip Ubb-ps Ubc Ugp2 Uqcc1 Uqcr10 Uqcrb Uqcrc1
Uqcrc2 Uqcrfs1 Uqcrh Vcp Vdac3 Vldlr Ybx3

Down-regulated or lower (343):
Drap1, Rpl3, Eef1b2, Ryr1, Ubr5, Cystm1, Pde4b, Cap2, Rpl24, Gm5805, Usp2, Snhg6, Smox, Acyp2, Srebf1, Rpp25l, Xirp1, Tnnc2, Cnbp, Ccdc6, Rps3a1, Ifrd1, Ube2d1, Actn3, Rpl37rt,
Mbnl1, Chac1, Rps4x, Gm12191, Rbm3, Eif1, Rps23, Rplp1, Sun2, Gm4596, Fhl1, Pde4dip, Tcap, Npm1, Capza2, Celf2, Myl6, P4hb, Gm12508, Tfeb, Gsn, Ghr, Rpl36al, Rpl36a, Dvl1, Nrip1,
Rpl37a, Plin4, Rps18-ps6, Rpl36, Gstm1, Akr1a1, Slain2, Wnk1, LOC100044627, Rack1, Eef1a1, Inpp5a, Rbfox1, Nudt4, Rps5, Sparc, Tnnc1, Hspb2, Rpl17-ps9, Rmnd5a, Ppm1b, Col3a1, Tob1, Atp1a2, Hp,
Tmem109, Vim, Oaz1, Svil, Ank, Rtn2, Zc3h11a, Rpsa, Gm16409, Anapc5, Pttg1, Pdlim3, Set, Hsp90ab1, Atp2a2, Neo1, Gpam, Mef2c, Lpl, Morf4l2, Rps28, Ppp1r14b, Jtb, Ssr3, Chchd2l2,
Mrfap1, Fmod, Ankrd40, Cmbl, Fau, Adipoq, Park7, Eif4b, Pcca, Map4, Ndrg2, Aimp2, Ankrd2, Mycbp2, Rpl14, Amd1, Pink1, Rps17, Fth1, Fxyd1, Rpl17-ps10, Clip1, Plac9, Apobec2, Hk2,
Rpl35, Rplp0, Etfb, Ipo7, Myh2, Neat1, Ccn2, Rpl39, Pabpc4, Psma3, Eif3f, Acta2, Zbtb18, Col6a2, Myom2, Rpl9, Eef1a2, Rpl13, Pigp, Gpbp1, Rpl34, Dynll2, Myf6, Ttc33, Rplp2,
Scd1, Phkg1, Thap12, B2m, Dcn, Cavin4, GM19558, Serpinf1, Nek7, Ywhae, Pygm, Cebpb, Rps12, Serpinb6a, Csde1, Ubl3, Rps24, Phka1, Tmcc2, Tmem38a, Pebp1, Gpc1, Trim54, H2ac18, Rps14,
Tcp1, Adipor1, Pbxip1, Rps15, Anp32b, Nedd4, Eif4g1, Atl2, Cox6a2, Clcn1, Rpl26, Dnajc21, Slc25a25, Rpl23a, Shisa2, Rps11, Aamdc, Selenot, Ckm, Kat2b, Rpl31-ps12, Rpl6, Rps7, Spop, Bex1,
Selenow, Itih5, Des, Tuba1b, Ldhb, Rpl12, Rps21, Glul, Npepl1, Art1, Gm5643, Casq1, Rpl41, Hspa5, Slc12a2, Rps8, Ero1a, H4c3, Tzmp1, Me1, Myl2, Rtn4, Actb, Bccip, Trdn,
Asph, Tpm1, Usp47, Rps27a, Map7d1, Gm10269, Rpl23, Pdk4, Rpl27a, LOC630855, Fgfr1, Gm8225, Rps18, Eef2, Hhatl, Jph1, Nek9, Tuba4a, Ube2g1, Rpl22l1, Slc38a2, Odc1, Ptp4a2, Tsc22d3, Dcaf11,
Dpt, Rpl19, Cmya5, Amfr, Rpl4, Smarcd3, Ech1, Gpx4, Pvalb, Kxd1, Srpra, Rpl21, Rpl8, Gm10268, Eif3e, Rps15a, Gm5526, Rpl18, LOC100503055, Myl3, Myo18a, Rpl38, Rps2, E2f6, Morf4l1-ps1,
Rps3, Col1a2, Fitm1, Cdk2ap1, Tnnt1, Mapk12, Gabarapl2, Eef1g, Tmed2, Atp2a1, Gnas, Rpl13a, Rpl10a, Cst3, Calm2, Myoz2, Strn3, Rps27rt, Sypl2, Gstk1, Smyd2, Gm10335, Rps29, Ank1, Rpl10,
Rpl5, Myoz1, Stat5b, Nfix, Gm6402, Rpl27, Tnni1, Rps10, Gm10709, Synpo2, Gadd45g, Art3, Cyp27a1, Mylk2, Rpl28, Hipk3, Rpl15, Rpl7, Ddit4l, Arl3, Crip1, Cdkn1c, Sgca, St3gal6, Pkia,
Golm1, Mybph, Rpl7a, Hrc, Rps26, Rps6-ps4, Csgalnact2, Ppp3cb, Cfd, Gas5, Jph2, Mat2a, Popdc3, Oaz1-ps, Rps16-ps2, Marchf6, Egln2

Study: GSE4067
